Gene list: ML264_SW 900
Species: Homo sapiens
Database: Harmonizome dataset Tahoe Therapeutics Tahoe 100M Perturbation Atlas
Description: ML264 perturbation in SW 900 cell line (Tahoe Therapeutics)
Set type: drug perturbation
Association: gene-drug perturbation associations by differential expression of gene following drug perturbation
Measurement: gene expression by RNA-seq

Increased expression (100):
- ASPH (aspartate beta-hydroxylase)
- ZSWIM6 (zinc finger SWIM-type containing 6)
- EXT1 (exostosin glycosyltransferase 1)
- STC2 (stanniocalcin 2)
- KCNMA1 (potassium calcium-activated channel subfamily M alpha 1)
- NRG1 (neuregulin 1)
- LIMCH1 (LIM and calponin homology domains 1)
- ATP2B1 (ATPase plasma membrane Ca2+ transporting 1)
- HIVEP2 (HIVEP zinc finger 2)
- GBE1 (1,4-alpha-glucan branching enzyme 1)
- SLC5A3 (solute carrier family 5 member 3)
- CRIM1 (cysteine rich transmembrane BMP regulator 1)
- SEMA4A (semaphorin 4A)
- DCBLD2 (discoidin, CUB and LCCL domain containing 2)
- FNDC3B (fibronectin type III domain containing 3B)
- HNRNPA2B1 (heterogeneous nuclear ribonucleoprotein A2/B1)
- SQSTM1 (sequestosome 1)
- AGPAT4 (1-acylglycerol-3-phosphate O-acyltransferase 4)
- ITGA2 (integrin subunit alpha 2)
- INTS6 (integrator complex subunit 6)
- GRB10 (growth factor receptor bound protein 10)
- PPP1R15A (protein phosphatase 1 regulatory subunit 15A)
- HSP90B1 (heat shock protein 90 beta family member 1)
- HMGA2 (high mobility group AT-hook 2)
- VCL (vinculin)
- ABL2 (ABL proto-oncogene 2, non-receptor tyrosine kinase)
- ANKRD28 (ankyrin repeat domain 28)
- CAMK1D (calcium/calmodulin dependent protein kinase ID)
- CTBP2 (C-terminal binding protein 2)
- FAT1 (FAT atypical cadherin 1)
- SIK3 (SIK family kinase 3)
- FOSB (FosB proto-oncogene, AP-1 transcription factor subunit)
- RFX2 (regulatory factor X2)
- FN1 (fibronectin 1)
- SVIL (supervillin)
- AKAP12 (A-kinase anchoring protein 12)
- HSPA5 (heat shock protein family A (Hsp70) member 5)
- MCL1 (MCL1 apoptosis regulator, BCL2 family member)
- NFATC2 (nuclear factor of activated T cells 2)
- APLP2 (amyloid beta precursor like protein 2)
- RASAL2 (RAS protein activator like 2)
- NR3C1 (nuclear receptor subfamily 3 group C member 1)
- AEBP2 (AE binding protein 2)
- ATP1B1 (ATPase Na+/K+ transporting subunit beta 1)
- ATF6 (activating transcription factor 6)
- EMP1 (epithelial membrane protein 1)
- AHNAK (AHNAK nucleoprotein)
- EFNA5 (ephrin A5)
- CRY1 (cryptochrome circadian regulator 1)
- PITPNC1 (phosphatidylinositol transfer protein cytoplasmic 1)
- LOXL2 (lysyl oxidase like 2)
- RABGEF1 (RAB guanine nucleotide exchange factor 1)
- SEPTIN9 (septin 9)
- ERRFI1 (ERBB receptor feedback inhibitor 1)
- GPATCH2L (G-patch domain containing 2 like)
- HSP90AA1 (heat shock protein 90 alpha family class A member 1)
- TFPI2 (tissue factor pathway inhibitor 2)
- SPTAN1 (spectrin alpha, non-erythrocytic 1)
- MYOF (myoferlin)
- ARIH1 (ariadne RBR E3 ubiquitin protein ligase 1)
- HSPA8 (heat shock protein family A (Hsp70) member 8)
- TPT1 (tumor protein, translationally-controlled 1)
- LMNA (lamin A/C)
- GPC6 (glypican 6)
- TUFT1 (tuftelin 1)
- SAMD4A (sterile alpha motif domain containing 4A)
- CLIP2 (CAP-Gly domain containing linker protein 2)
- CDH11 (cadherin 11)
- SMAD3 (SMAD family member 3)
- PDE4D (phosphodiesterase 4D)
- GFPT1 (glutamine--fructose-6-phosphate transaminase 1)
- SFTPA2 (surfactant protein A2)
- RAI14 (retinoic acid induced 14)
- TRIO (trio Rho guanine nucleotide exchange factor)
- LRMDA (leucine rich melanocyte differentiation associated)
- BICD1 (BICD cargo adaptor 1)
- CNIH3 (cornichon family AMPA receptor auxiliary protein 3)
- FOS (Fos proto-oncogene, AP-1 transcription factor subunit)
- ARHGAP35 (Rho GTPase activating protein 35)
- CAPN2 (calpain 2)
- TGFA (transforming growth factor alpha)
- SGMS2 (sphingomyelin synthase 2)
- ENO1 (enolase 1)
- CD55 (CD55 molecule (Cromer blood group))
- JUN (Jun proto-oncogene, AP-1 transcription factor subunit)
- SLC35F3 (solute carrier family 35 member F3)
- LTBP1 (latent transforming growth factor beta binding protein 1)
- DSG2 (desmoglein 2)
- FAM107B (family with sequence similarity 107 member B)
- PALLD (palladin, cytoskeletal associated protein)
- EZR (ezrin)
- NFE2L1 (NFE2 like bZIP transcription factor 1)
- PSD3 (pleckstrin and Sec7 domain containing 3)
- ITGA3 (integrin subunit alpha 3)
- DNAJA1 (DnaJ heat shock protein family (Hsp40) member A1)
- HERC4 (HECT and RLD domain containing E3 ubiquitin protein ligase 4)
- FAM13A (family with sequence similarity 13 member A)
- GALNT2 (polypeptide N-acetylgalactosaminyltransferase 2)
- MAPKAPK2 (MAPK activated protein kinase 2)
- PLCB1 (phospholipase C beta 1)

Decreased expression (100):
- GAPDH (glyceraldehyde-3-phosphate dehydrogenase)
- CYP1B1 (cytochrome P450 family 1 subfamily B member 1)
- PTGS2 (prostaglandin-endoperoxide synthase 2)
- MT2A (metallothionein 2A)
- TMSB10 (thymosin beta 10)
- FTL (ferritin light chain)
- PTMA (prothymosin alpha)
- VIM (vimentin)
- RBPJ (recombination signal binding protein for immunoglobulin kappa J region)
- HIF1A (hypoxia inducible factor 1 subunit alpha)
- RPS6 (ribosomal protein S6)
- FTH1 (ferritin heavy chain 1)
- NAMPT (nicotinamide phosphoribosyltransferase)
- CENPF (centromere protein F)
- P4HB (prolyl 4-hydroxylase subunit beta)
- RBM25 (RNA binding motif protein 25)
- PRRC2C (proline rich coiled-coil 2C)
- S100A6 (S100 calcium binding protein A6)
- RNF145 (ring finger protein 145)
- PKM (pyruvate kinase M1/2)
- RICTOR (RPTOR independent companion of MTOR complex 2)
- NDRG1 (N-myc downstream regulated 1)
- RPLP1 (ribosomal protein lateral stalk subunit P1)
- TMEM165 (transmembrane protein 165)
- ACBD3 (acyl-CoA binding domain containing 3)
- CXCL8 (C-X-C motif chemokine ligand 8)
- GPCPD1 (glycerophosphocholine phosphodiesterase 1)
- OGA (O-GlcNAcase)
- PABPC1 (poly(A) binding protein cytoplasmic 1)
- NUCKS1 (nuclear casein kinase and cyclin dependent kinase substrate 1)
- UGCG (UDP-glucose ceramide glucosyltransferase)
- HMGA1 (high mobility group AT-hook 1)
- TXNIP (thioredoxin interacting protein)
- TXNRD1 (thioredoxin reductase 1)
- TOP2A (DNA topoisomerase II alpha)
- SMOX (spermine oxidase)
- RPS19 (ribosomal protein S19)
- PTBP3 (polypyrimidine tract binding protein 3)
- COG5 (component of oligomeric golgi complex 5)
- COPA (coat protein complex I subunit alpha)
- ZNF292 (zinc finger protein 292)
- NPEPPS (aminopeptidase puromycin sensitive)
- POTEF (POTE ankyrin domain family member F)
- PNISR (PNN interacting serine and arginine rich protein)
- AHR (aryl hydrocarbon receptor)
- RPS5 (ribosomal protein S5)
- MAP4K4 (mitogen-activated protein kinase kinase kinase kinase 4)
- PELO (pelota mRNA surveillance and ribosome rescue factor)
- TOMM20 (translocase of outer mitochondrial membrane 20)
- MAP3K2 (mitogen-activated protein kinase kinase kinase 2)
- ENO2 (enolase 2)
- TAX1BP1 (Tax1 binding protein 1)
- RBM39 (RNA binding motif protein 39)
- GNAS (GNAS complex locus)
- PTPN12 (protein tyrosine phosphatase non-receptor type 12)
- MIS18BP1 (MIS18 binding protein 1)
- POLR2A (RNA polymerase II subunit A)
- LUC7L3 (LUC7 like 3 pre-mRNA splicing factor)
- CDC27 (cell division cycle 27)
- NUP58 (nucleoporin 58)
- CCNL1 (cyclin L1)
- PIM3 (Pim-3 proto-oncogene, serine/threonine kinase)
- PLIN2 (perilipin 2)
- RPL23 (ribosomal protein L23)
- RPL28 (ribosomal protein L28)
- WDR45B (WD repeat domain 45B)
- ERO1A (endoplasmic reticulum oxidoreductase 1 alpha)
- UBE2K (ubiquitin conjugating enzyme E2 K)
- PFN1 (profilin 1)
- SRRM2 (serine/arginine repetitive matrix 2)
- UQCRB (ubiquinol-cytochrome c reductase binding protein)
- UBE2B (ubiquitin conjugating enzyme E2 B)
- TM9SF3 (transmembrane 9 superfamily member 3)
- TFG (trafficking from ER to golgi regulator)
- ARID4B (AT-rich interaction domain 4B)
- TPR (translocated promoter region, nuclear basket protein)
- RPS20 (ribosomal protein S20)
- NKTR (natural killer cell triggering receptor)
- ASPM (assembly factor for spindle microtubules)
- SEPTIN7 (septin 7)
- BIRC6 (baculoviral IAP repeat containing 6)
- KHDRBS1 (KH RNA binding domain containing, signal transduction associated 1)
- NEK7 (NIMA related kinase 7)
- HDGF (heparin binding growth factor)
- GCC2 (GRIP and coiled-coil domain containing 2)
- TIMP1 (TIMP metallopeptidase inhibitor 1)
- TBL1XR1 (TBL1X/Y related 1)
- LOC112694756 (uncharaterized LOC112694756)
- RTN4 (reticulon 4)
- MATR3 (matrin 3)
- FAF2 (Fas associated factor family member 2)
- RPL9 (ribosomal protein L9)
- TAF1D (TATA-box binding protein associated factor, RNA polymerase I subunit D)
- RAB6A (RAB6A, member RAS oncogene family)
- RPS24 (ribosomal protein S24)
- ABCA1 (ATP binding cassette subfamily A member 1)
- RPL32 (ribosomal protein L32)
- RNF24 (ring finger protein 24)
- RPLP2 (ribosomal protein lateral stalk subunit P2)
- OSMR (oncostatin M receptor)
